BRD-K81514393_-666_A375_6.0_h_10.0_um
Homo sapiens, Harmonizome dataset LINCS L1000 CMAP Signatures of Differentially Expressed Genes for Small Molecules

Set type: small molecule perturbation
Association: gene-small molecule associations by differential expression of gene following small molecule perturbation
Measurement: gene expression by L1000 assay

Increased expression (35):
SHB, FADS3, MAGEA3, NTRK2, TRIM13, NIT1, IPO13, PIP, VTCN1, MEF2C, ASPN, XIST, SULF1, DEPP1, TRIM2, MT1E, H1-0, UCP2, GAGE3, FGFR2, CIAO3, ASS1, SPRED2, GPRC5B, THBS2,
MAGEA6, AZGP1, IL13RA1, MT1G, PCSK1, 1060P11.3, CCND2, PIK3CD, SERPINF1, MKNK1

Decreased expression (15):
CA12, BASP1, DDX17, COCH, F2RL1, PSPH, MAP1B, PNMA2, ANXA3, SLPI, BEX3, PLK2, FOLR1, MSX1, FABP5
